Set: AASS
Species: Homo sapiens
Database: Harmonizome dataset LINCS L1000 CMAP CRISPR Knockout Consensus Signatures
Description: aminoadipate-semialdehyde synthase. This gene encodes a bifunctional enzyme that catalyzes the first two steps in the mammalian lysine degradation pathway. The N-terminal and the C-terminal portions of this enzyme contain lysine-ketoglutarate reductase and saccharopine dehydrogenase activity, respectively, resulting in the conversion of lysine to alpha-aminoadipic semialdehyde. Mutations in this gene are associated with familial hyperlysinemia. [provided by RefSeq, Jul 2008] (NCBI Entrez Gene Database, 10157)
Link: https://ncbi.nlm.nih.gov/gene/10157
Set type: gene perturbation
Association: gene-gene associations by differential expression of gene A following perturbation of gene B
Measurement: gene expression by L1000 assay

Increased expression (249):
SERPINB2, SLC38A1, NFKBIE, PCNA, NEAT1, PEG10, AGR2, AKR1B10, HOPX, DUSP2, GNAS, MAF, CITED2, PHACTR2, PFKP, EMX2, ADAMTS5, TNC, IRS2, KLF4, KLF6, SEMA6A, CD36, PRDX1, FLRT3,
TOX, GULP1, AKR1C2, ADAMDEC1, SNAP25, HPGD, MAP7, KRT8, DSP, IER5, AHCYL1, NPR3, ZEB2, CDC42, CHGB, COG7, POSTN, PTGIS, KRT81, DNAJA1, TENT5A, CD34, ZNF91, S100A10, CTSA,
MIR22HG, ACTG2, EREG, GOLGA8A, GJA1, SMAD3, UBR4, RPL10, TMEM230, EMP1, PLOD2, KLF9, AHNAK, PDE8B, ALDH1A3, MID1, SPINK2, MAPK6, MCM2, IDH3B, RIN2, ALDH3A2, JUNB, ENPP2, PLPP3,
CXCL13, BASP1, STOM, PPP1R15A, SNHG14, RSRP1, RGS13, AHR, SLC2A3, STAM, MITF, ZNF331, TSC22D2, RAB7A, CXCR5, COL4A6, MEIS1, COL4A5, SIK1, INSL3, CHAC1, ABCG1, SNX5, CYP26B1, PFKFB3,
ROR1, RRAGC, RBPJ, PPP1R16B, CNTN1, NOP56, JUP, NSFL1C, ARHGAP25, SRC, DDX17, L1CAM, ITPR1, TOX3, RPN2, C21orf91, ZBTB38, DCLK1, CD83, EZR, SH3BGRL, CD164, ADH1B, CTSC, MFAP5,
CCND2, CXCL9, SRSF10, ESF1, GPX3, MCL1, ZNF589, PEA15, FBN2, AKAP12, BRD2, TMEM47, NR4A2, FHL1, FOXF1, ABCF1, MEIS2, FBXL12, SNRPB, PAX5, NIT1, RBMS1, LGR4, CRABP2, SGCB,
PTPRM, MAGEA3, ATP1B3, CUL1, CREM, RAB1A, GABRB3, UPF2, DNAJA3, BCAR3, ARID1A, MAN1A1, AKR1C3, GDI2, CAPZB, HSPA1A, GALNT14, RPP38, KYNU, IGF2BP3, RBBP7, CPS1, SOCS6, BCAS4, HSPA5,
ARPP19, BAG3, PDE4B, PTPRA, EGR2, HSPA2, HSD17B2, PLCB4, MAVS, IFNG, SETBP1, ATF7IP, ITM2A, LPP, TBL1X, ALDH3A1, STAT6, UCHL1, IGSF3, NAXD, CHD4, KIF5B, DPP8, ALDH1A1, RUNX1T1,
KRT6A, TUFM, SLC16A1, CNN1, GRIA2, CAMK2N1, OSBPL10, EDNRB, AKR1C1, DSTN, PHYH, WASF2, IRF1, CALD1, ATP2B4, EPB41L3, TPBG, TLN1, BAG2, EIF4G3, PSMB2, BRD4, HACD3, OPN3, ZBTB35,
MAP3K8, NAP1L2, KAT6A, PCK1, ATF4, VPS16, LDOC1, ADGRL2, POLG2, AMIGO2, ETS2, MPPED2, MAST4, GADD45B, COL4A3, CD63, ABHD4, NFKB1, ARHGAP17, LHFPL2, SERPINB8, GBP2, BTBD3, G6PD

Decreased expression (250):
CASP10, LGALS13, ADI1, ZBTB18, TXNDC9, MYB, LCN2, ALOX5, PRR7, JCHAIN, BGN, LSM5, IGFBP2, SDC1, SORL1, STEAP3, LTF, H2AZ2, ADD3, XPO7, SRGN, SIRT3, SUB1, OLFM4, PITX3,
TMT1A, FABP7, MMP7, XIC, CFB, CXCL14, AGT, LYZ, MZB1, IFI6, CCN2, SERPINA1, TRIM29, PDZK1IP1, PRDX2, CCP110, SPARC, IFITM1, F3, ALCAM, LGALS1, DCXR, DLK1, IFIT1, DHCR24,
IFITM2, MSLN, AQP1, CFI, INSIG1, IFIT3, LY75, EEF1A2, PADI2, NINJ2, PPBP, CRYBG1, KRT15, LST1, SERPINA3, CHI3L1, SEH1L, ELF3, VTCN1, TEAD4, NID1, ALDH5A1, SLC26A2, FBP1, TMEM158,
CLDN3, FCGR3B, PIP5K1B, MMP10, HP, PKIA, F12, GCA, ICAM2, NAT1, C4BPA, CEP15, SVIL, NNMT, PSMD13, RSAD2, SLPI, METRN, S100A12, MT1X, MYH10, IFNAR2, RBBP8, CPB1, VBP1,
CYBA, TNFSF10, LEF1, CD93, RETREG1, SLC22A4, MDK, COL6A2, KLK11, NIPSNAP2, PSPH, UCP2, AZF1, SCUBE2, CNPY3, RCAN1, ATP10B, CDCA4, SLC1A1, AZGP1, GAS2, LIPT1, POLE2, H2AC6, FECH,
MICAL2, DPYSL3, FCGR2A, PF4, PRKCI, RFC5, CEACAM7, CASP1, SLC2A4RG, FPR1, CD300A, ANGEL2, ITM2C, TRIM22, SYNE3, LYPD1, SELENBP1, SPAG1, ACSM3, LAPTM5, TYROBP, BPGM, LRRC15, ACP5, FZD6,
PECR, NID2, ELN, COQ8A, SAA4, MGP, FCER1G, LY96, ZW10, AHSG, LYRM1, CEACAM5, KLK10, CD302, RBM3, PGGHG, KCTD12, PTPRN2, ISG15, APIP, MPP1, AQP3, SORD, PDGFRL, OGFOD3,
FGFR3, TRIM14, PBK, POLR1D, SYBU, PSME1, RNF144A, MX1, GAS6, TSNAX, LRRC17, JAG2, SMPD1, KRCC1, TRIM8, ZNF217, UBR7, EIF5A, NOX1, GALNT10, CXCL8, CFTR, BBLN, CTNNAL1, DCAF11,
XPNPEP1, FABP1, KRT23, KRT20, TCN1, CYP4B1, AP2A2, PGAP2, RUNX1, UBAC1, RTP4, ANOS1, HTRA1, SEMA5A, BATF3, FLOT2, MYO1C, NRN1, MAD2L1, APOBEC3G, MPHOSPH9, LY86, DPEP1, TICAM1, COL18A1,
HERC6, SH3YL1, DGKZ, DLGAP5, TMCC2, LAMP3, NPY1R, DBN1, NELL2, CLIC5, WNT5A, IRF7, RLIG1, CRISPLD2, CXCR2, PAK1, SULT1B1, CKAP2, LSM6, RPA3, HAT1, ASS1, CTSK, PSAT1, MARCHF8
